Organism: Homo sapiens
Source: Enrichr library LINCS L1000 Chem Pert
Set type: genes differentially expressed after treatment with a drug or compound
Resource: https://clue.io/

Up-regulated or higher (54):
ADD3, AHNAK, ALDH1A1, ALDH2, ALDOC, ATP9A, BST2, C1RL, CEBPB, CFB, CFI, CTSB, F2RL1, GDF15, GLRX, GSTT1, HNMT, ID2, IDS, IGFBP5, IGFBP6, IKBKE, KRT8, LGALS3BP, LOC100505650,
LXN, MANSC1, MET, MMP1, MMP7, MSRB2, MT1X, MVP, MXRA5, NQO1, PCP4, PERP, PHLDA2, PIK3C2B, PLA2G2A, PLAAT4, RARRES1, RNASE4, RNASET2, SERPINA3, SLC2A10, SLC2A3, SULF1, SULT1A1, TKT,
TM4SF1, TMEM135, VAV3, ZNF185

Down-regulated or lower (63):
AQP3, ASPM, AURKA, AURKB, BIRC5, CCNA2, CCNF, CDC25A, CDC7, CDKN3, CENPA, CIT, DLGAP5, DTL, EZH2, FGFR2, FOXM1, GINS2, GPM6B, GTSE1, HBB, HERC5, HMGCS2, HSPA1A, HSPA8,
KCNS3, KIF11, KIF15, KIF18B, KIF20A, LIG1, LMNB1, LPCAT1, MCM2, MCM4, MCM5, MDC1, MICB, MKI67, MYBL2, NCAPG, NFATC3, NIBAN1, NR3C1, NSD2, NUSAP1, PBK, POLE2, PRG2, PTN,
RAPGEF2, RRM2, SFTPB, SMC3, SORBS3, SOWAHC, SPC25, SRGN, STMN1, TMPO, TMSB15A, TYMS, YKT6

Gene set: LJP006 A375 24H-palbociclib-0.12
